Gene set: CPC013 VCAP 24H-BRD-K09854848-10.0
Species: Homo sapiens
Database: Enrichr library LINCS L1000 Chem Pert
Set type: genes differentially expressed after treatment with a drug or compound
Resource: https://clue.io/

Up-regulated or higher (191):
AASS, ABCD3, ADAMTS7, ADGRE5, ADH5, ADRA2A, AGO2, AK2, AKAP8L, AKAP9, ALDH3A2, ANKRD36BP2, AP1S1, APEH, APOE, APOOL, APPBP2, ARHGAP28, ARHGAP33, ARHGAP35, ARID1A, ARL6IP1, ASIC2, ATAD2, ATP5MJ,
AURKA, B9D2, BBX, BCL7C, BSPRY, BTD, BTN2A2, BUB1, C11orf71, C1orf116, C5, CA12, CA4, CACNA1B, CACNA1I, CALM3, CALU, CAPRIN1, CATSPERG, CAV1, CCDC59, CCL25, CCND2, CCR9, CD44,
CD7, CD81, CEACAM7, CENPC, CEP104, CEP85, CETN1, CFH, CHAF1B, CHMP1B, CHMP6, CLCNKB, CLEC16A, CNOT6, CNPY2, CNTN1, COL11A2, COL2A1, COPZ2, COX7B, CRTC3, CYLD, DDX28, DICER1, DNAAF2,
DPM2, DR1, DRD1, DSCC1, DSN1, DTL, DVL1, EAF2, EDEM3, EED, ELAC2, ELF5, EML3, EN1, EPS15, ESR1, FAM168B, FBXL6, FN1, FOXC2, GHRHR, GNAT1, GTF2E2, GZMA, HAL,
HDAC6, HEMK1, HFE, HINT1, HNF4G, HSP90B1, HSPH1, HYMAI, IGFBP1, IGHM, IMPG1, INKA2, ITGA5, ITGA6, KANSL2, KAT7, KHDRBS3, KIF18B, KLHL21, LOC220594, LSM14A, MAP2K2, MBNL1, MEAK7, MELK,
MNAT1, MPIG6B, MTMR7, NEUROG3, NOX4, NOX5, NPTX1, NPY, NQO2, NREP, ODR4, OR10H2, P4HA2, PAGR1, PHGDH, PKP3, PLP1, PLS3, PLXDC1, PLXNA1, PLXNB1, PODXL, POLD4, POU5F1P4, PPIL2,
PRCP, PRX, PRY, PTK2B, PTPRF, RAD50, RASL12, RBFOX1, RBM15B, REG1CP, RFX1, RIMS2, RITA1, RREB1, SERPINA1, SERPINB13, SIKE1, SIRT3, SLC30A10, SMC1A, SMYD3, SNX3, SOD2, SPINK2, SPPL2B,
SQLE, SRC, SRPK3, SSTR3, SZRD1, TAF1A, TAF4, TCP10L3, TMEM97, UBE3B, UBQLN2, UTP14A, VWA7, WASHC3, ZNF10, ZNF586

Down-regulated or lower (81):
- ABCA6 (ATP binding cassette subfamily A member 6)
- ABCF1 (ATP binding cassette subfamily F member 1)
- ABLIM1 (actin binding LIM protein 1)
- ACSL5 (acyl-CoA synthetase long chain family member 5)
- ACTL8 (actin like 8)
- AFF1 (ALF transcription elongation factor 1)
- ALDH6A1 (aldehyde dehydrogenase 6 family member A1)
- ALDH9A1 (aldehyde dehydrogenase 9 family member A1)
- ALDOA (aldolase, fructose-bisphosphate A)
- APAF1 (apoptotic peptidase activating factor 1)
- APOC4 (apolipoprotein C4)
- ARHGEF7 (Rho guanine nucleotide exchange factor 7)
- ARL4C (ARF like GTPase 4C)
- ART3 (ADP-ribosyltransferase 3 (inactive))
- ATF6 (activating transcription factor 6)
- ATP5MG (ATP synthase membrane subunit g)
- ATP6V0C (ATPase H+ transporting V0 subunit c)
- AURKA (aurora kinase A)
- BRD4 (bromodomain containing 4)
- CCDC30 (coiled-coil domain containing 30)
- CD84 (CD84 molecule)
- CHD3 (chromodomain helicase DNA binding protein 3)
- CLEC1B (C-type lectin domain family 1 member B)
- CNOT4 (CCR4-NOT transcription complex subunit 4)
- COPB2 (coat protein complex I subunit beta 2)
- CTNND1 (catenin delta 1)
- CTSD (cathepsin D)
- DACT1 (dishevelled binding antagonist of beta catenin 1)
- DCTN1 (dynactin subunit 1)
- DSP (desmoplakin)
- ELK4 (ETS transcription factor ELK4)
- ETS2 (ETS proto-oncogene 2, transcription factor)
- EYA2 (EYA transcriptional coactivator and phosphatase 2)
- FAM184A (family with sequence similarity 184 member A)
- FAR2 (fatty acyl-CoA reductase 2)
- FBXO11 (F-box protein 11)
- FZD7 (frizzled class receptor 7)
- GAP43 (growth associated protein 43)
- GATA2 (GATA binding protein 2)
- GPER1 (G protein-coupled estrogen receptor 1)
- GPR135 (G protein-coupled receptor 135)
- GPRASP3 (G protein-coupled receptor associated sorting protein family member 3)
- GYS1 (glycogen synthase 1)
- HBS1L (HBS1 like translational GTPase)
- HECW1 (HECT, C2 and WW domain containing E3 ubiquitin protein ligase 1)
- HMBS (hydroxymethylbilane synthase)
- HSD17B12 (hydroxysteroid 17-beta dehydrogenase 12)
- IDUA (alpha-L-iduronidase)
- IL13RA1 (interleukin 13 receptor subunit alpha 1)
- INF2 (inverted formin 2)
- ING1 (inhibitor of growth family member 1)
- INTS9 (integrator complex subunit 9)
- JADE2 (jade family PHD finger 2)
- KARS1 (lysyl-tRNA synthetase 1)
- KAZALD1 (Kazal type serine peptidase inhibitor domain 1)
- KCNJ13 (potassium inwardly rectifying channel subfamily J member 13)
- KCNJ14 (potassium inwardly rectifying channel subfamily J member 14)
- KPNB1 (karyopherin subunit beta 1)
- LHCGR (luteinizing hormone/choriogonadotropin receptor)
- MAPKAPK2 (MAPK activated protein kinase 2)
- MOG (myelin oligodendrocyte glycoprotein)
- NGRN (neugrin, neurite outgrowth associated)
- NPR1 (natriuretic peptide receptor 1)
- NUP210 (nucleoporin 210)
- P2RY13 (purinergic receptor P2Y13)
- PAFAH1B1 (platelet activating factor acetylhydrolase 1b regulatory subunit 1)
- PLPP3 (phospholipid phosphatase 3)
- PMS2P5 (PMS1 homolog 2, mismatch repair system component pseudogene 5)
- PROS1 (protein S)
- PSMD2 (proteasome 26S subunit ubiquitin receptor, non-ATPase 2)
- PUM2 (pumilio RNA binding family member 2)
- RAI14 (retinoic acid induced 14)
- RECK (reversion inducing cysteine rich protein with kazal motifs)
- RFX5 (regulatory factor X5)
- SATB1 (SATB homeobox 1)
- SCARB1 (scavenger receptor class B member 1)
- SLC25A14 (solute carrier family 25 member 14)
- SPTAN1 (spectrin alpha, non-erythrocytic 1)
- SRC (SRC proto-oncogene, non-receptor tyrosine kinase)
- TFEB (transcription factor EB)
- TIMP3 (TIMP metallopeptidase inhibitor 3)
